CPC008 VCAP 24H-ncgc00180995-01-10.0
Homo sapiens, Enrichr library LINCS L1000 Chem Pert

Set type: genes differentially expressed after treatment with a drug or compound
Resource: https://clue.io/

Up-regulated or higher (12):
ADM, APMAP, CHD3, DPF2, EIF5A, EPS8, ITGB3, NPBWR2, NR2F6, PIN1, PNLIPRP2, RARB

Down-regulated or lower (7):
CAPZA2, DNAJC9, IDUA, LSM14A, KCNJ12, FBXO21, NRXN2
